# CPC014 VCAP 24H-s1266-10.0

Organism: Homo sapiens
Source: Enrichr library LINCS L1000 Chem Pert
Set type: genes differentially expressed after treatment with a drug or compound
Resource: https://clue.io/

Up-regulated or higher (31):
ABCA5, ADCY2, AKAP13, AKT1, ALG12, APAF1, ATP8A1, BAIAP2, BET1, CACNA1G, CCNA2, CDHR1, CDKN2D, CEP164, CLEC4A, COL19A1, CST8, DHX38, ELAVL1, ERLIN1, ETF1, FTSJ1, GPER1, GYG2, KIF15,
RPA1, SNHG20, SORBS3, SYNE2, TCEA2, ULK2

Down-regulated or lower (69):
- ARAP3 (ArfGAP with RhoGAP domain, ankyrin repeat and PH domain 3)
- GJB5 (gap junction protein beta 5)
- PRKACA (protein kinase cAMP-activated catalytic subunit alpha)
- PIN1 (peptidylprolyl cis/trans isomerase, NIMA-interacting 1)
- RREB1 (ras responsive element binding protein 1)
- ARL1 (ARF like GTPase 1)
- CCDC33 (coiled-coil domain containing 33)
- KNOP1 (lysine rich nucleolar protein 1)
- RAI14 (retinoic acid induced 14)
- DTNB (dystrobrevin beta)
- CTTN (cortactin)
- CNOT4 (CCR4-NOT transcription complex subunit 4)
- RRP8 (ribosomal RNA processing 8)
- DCP1A (decapping mRNA 1A)
- CIAO3 (cytosolic iron-sulfur assembly component 3)
- RPA1 (replication protein A1)
- FOLH1 (folate hydrolase 1)
- TIMM17B (translocase of inner mitochondrial membrane 17B)
- CHIC2 (cysteine rich hydrophobic domain 2)
- CD2BP2 (CD2 cytoplasmic tail binding protein 2)
- KIFBP (kinesin family binding protein)
- SOX11 (SRY-box transcription factor 11)
- WNT7A (Wnt family member 7A)
- C7 (complement C7)
- BCL6 (BCL6 transcription repressor)
- WSB2 (WD repeat and SOCS box containing 2)
- GRK3 (G protein-coupled receptor kinase 3)
- CDK2 (cyclin dependent kinase 2)
- LAGE3 (L antigen family member 3)
- BOP1 (BOP1 ribosomal biogenesis factor)
- ADRB2 (adrenoceptor beta 2)
- GPX1 (glutathione peroxidase 1)
- REEP4 (receptor accessory protein 4)
- CDKL5 (cyclin dependent kinase like 5)
- DLEC1 (DLEC1 cilia and flagella associated protein)
- CDC27 (cell division cycle 27)
- CHD9 (chromodomain helicase DNA binding protein 9)
- GABRQ (gamma-aminobutyric acid type A receptor subunit theta)
- NPEPL1 (aminopeptidase like 1)
- DUSP3 (dual specificity phosphatase 3)
- HMGCR (3-hydroxy-3-methylglutaryl-CoA reductase)
- GFI1B (growth factor independent 1B transcriptional repressor)
- EIF3H (eukaryotic translation initiation factor 3 subunit H)
- APBA1 (amyloid beta precursor protein binding family A member 1)
- IL1B (interleukin 1 beta)
- CLASP2 (cytoplasmic linker associated protein 2)
- RBM15B (RNA binding motif protein 15B)
- GPX7 (glutathione peroxidase 7)
- EDA2R (ectodysplasin A2 receptor)
- EED (embryonic ectoderm development)
- DMWD (DM1 locus, WD repeat containing)
- CILP (cartilage intermediate layer protein)
- GRAMD1C (GRAM domain containing 1C)
- GATA3 (GATA binding protein 3)
- ATP6V1D (ATPase H+ transporting V1 subunit D)
- ACOT13 (acyl-CoA thioesterase 13)
- BCKDHB (branched chain keto acid dehydrogenase E1 subunit beta)
- CCDC40 (coiled-coil domain 40 molecular ruler complex subunit)
- CFLAR (CASP8 and FADD like apoptosis regulator)
- GABRG2 (gamma-aminobutyric acid type A receptor subunit gamma2)
- BAHCC1 (BAH domain and coiled-coil containing 1)
- MSH6 (mutS homolog 6)
- AMD1 (adenosylmethionine decarboxylase 1)
- OXCT1 (3-oxoacid CoA-transferase 1)
- GUCY1A2 (guanylate cyclase 1 soluble subunit alpha 2)
- ACTG1 (actin gamma 1)
- BTD (biotinidase)
- ADGRE3 (adhesion G protein-coupled receptor E3)
- IGSF3 (immunoglobulin superfamily member 3)
